# CPC015 SKB 24H-doxorubicin hydrochloride-10.0

Organism: Homo sapiens
Source: Enrichr library LINCS L1000 Chem Pert
Set type: genes differentially expressed after treatment with a drug or compound
Resource: https://clue.io/

Up-regulated or higher (82):
- ADCK2 (aarF domain containing kinase 2)
- ADCY9 (adenylate cyclase 9)
- ALDH3A2 (aldehyde dehydrogenase 3 family member A2)
- ALPL (alkaline phosphatase, biomineralization associated)
- ANAPC5 (anaphase promoting complex subunit 5)
- APMAP (adipocyte plasma membrane associated protein)
- APOA1 (apolipoprotein A1)
- ASAP2 (ArfGAP with SH3 domain, ankyrin repeat and PH domain 2)
- ASB4 (ankyrin repeat and SOCS box containing 4)
- ATP2A3 (ATPase sarcoplasmic/endoplasmic reticulum Ca2+ transporting 3)
- BLTP1 (bridge-like lipid transfer protein family member 1)
- CALU (calumenin)
- CAPZA2 (capping actin protein of muscle Z-line subunit alpha 2)
- CD164 (CD164 molecule)
- CD4 (CD4 molecule)
- CDC14B (cell division cycle 14B)
- CLCNKB (chloride voltage-gated channel Kb)
- COCH (cochlin)
- CTRB2 (chymotrypsinogen B2)
- DIPK2B (divergent protein kinase domain 2B)
- DLEC1 (DLEC1 cilia and flagella associated protein)
- ENPP1 (ectonucleotide pyrophosphatase/phosphodiesterase 1)
- FAM234B (family with sequence similarity 234 member B)
- FERMT2 (FERM domain containing kindlin 2)
- FKBP1A (FKBP prolyl isomerase 1A)
- FPGS (folylpolyglutamate synthase)
- GAS2 (growth arrest specific 2)
- GID8 (GID complex subunit 8 homolog)
- GPRASP3 (G protein-coupled receptor associated sorting protein family member 3)
- HAVCR1 (hepatitis A virus cellular receptor 1)
- HEATR1 (HEAT repeat containing 1)
- HLA-DRA (major histocompatibility complex, class II, DR alpha)
- HMGXB4 (HMG-box containing 4)
- HUNK (hormonally up-regulated Neu-associated kinase)
- HUS1 (HUS1 checkpoint clamp component)
- HYOU1 (hypoxia up-regulated 1)
- IFT20 (intraflagellar transport 20)
- IQSEC3 (IQ motif and Sec7 domain ArfGEF 3)
- ITGA2B (integrin subunit alpha 2b)
- ITGB5 (integrin subunit beta 5)
- ITGB6 (integrin subunit beta 6)
- KAT7 (lysine acetyltransferase 7)
- KCNF1 (potassium voltage-gated channel modifier subfamily F member 1)
- KERA (keratocan)
- KHDRBS3 (KH RNA binding domain containing, signal transduction associated 3)
- KIF22 (kinesin family member 22)
- KIRREL1 (kirre like nephrin family adhesion molecule 1)
- KLC2 (kinesin light chain 2)
- KLK13 (kallikrein related peptidase 13)
- KRT19P2 (keratin 19 pseudogene 2)
- LDB3 (LIM domain binding 3)
- LGR4 (leucine rich repeat containing G protein-coupled receptor 4)
- LMO4 (LIM domain only 4)
- LMX1B (LIM homeobox transcription factor 1 beta)
- LPGAT1 (lysophosphatidylglycerol acyltransferase 1)
- MIS18A (MIS18 kinetochore protein A)
- MPP3 (MAGUK p55 scaffold protein 3)
- MROH9 (maestro heat like repeat family member 9)
- MYO1F (myosin IF)
- NPAS2 (neuronal PAS domain protein 2)
- NPM1 (nucleophosmin 1)
- NPM3 (nucleophosmin/nucleoplasmin 3)
- NRG1 (neuregulin 1)
- NRP1 (neuropilin 1)
- OGFRL1 (opioid growth factor receptor like 1)
- PIGF (phosphatidylinositol glycan anchor biosynthesis class F)
- PNMA2 (PNMA family member 2)
- PRKCI (protein kinase C iota)
- PRY (PTPN13 like Y-linked)
- PUS7L (pseudouridine synthase 7 like)
- QKI (QKI, KH domain containing RNA binding)
- SEC63 (SEC63 protein translocation regulator)
- SEPTIN6 (septin 6)
- SERPINA6 (serpin family A member 6)
- SHTN1 (shootin 1)
- TMEM106C (transmembrane protein 106C)
- TMEM230 (transmembrane protein 230)
- VIPAS39 (VPS33B interacting protein, apical-basolateral polarity regulator, spe-39 homolog)
- WWC2 (WW and C2 domain containing 2)
- ZNF365 (zinc finger protein 365)
- ZNF821 (zinc finger protein 821)
- ZNF862 (zinc finger protein 862)

Down-regulated or lower (66):
AAK1, ACOX1, ACTL7A, ADH5, AMDHD2, ANXA7, AP3S2, APOC4, APOE, ARID4B, ARID5B, ASGR2, AURKA, AZU1, BCR, BRWD1, C5, CALM1, CASKIN2, CCND3, CCR9, CDC45, CHIC2, COL11A1, COMT,
CPSF1, CTNND1, DCC, DCTN1, DENR, DNAH3, EIF1AX, EML3, EPRS1, ERG28, FADS2, FADS3, FBXO11, FOXG1, GHRHR, GLI2, GNAI2, GRB10, GRM1, H4C4, HDGFL3, HECW1, HGD, HSD17B11, IDUA,
IKBKB, IKBKE, ILK, NOSIP, NRIP1, PLEKHM1, PPARG, PSMD2, PSME2, PTK2B, RGCC, SDHAF3, SMYD3, SORBS3, TBP, TSPAN6
